Gene list: CRCGN008_HEPG2_24H:L02
Species: Homo sapiens
Database: Harmonizome dataset Carcinogenome Chemical Perturbation Carcinogenicity Signatures
Description: methyl methacrylate 19.5 um perturbation at 24 h in HEPG2 (Carcinogenome)
Set type: small molecule perturbation
Association: gene-small molecule perturbation associations by differential expression of gene following small molecule perturbation
Measurement: gene expression by L1000 assay

Increased expression (34):
CCL2, P4HTM, EPHB2, PPARG, ADRB2, PPP1R13B, RPP38, PRR15L, MLLT11, AMDHD2, INTS3, CHN1, GPER1, PLSCR1, GATA3, ANO1, TBP, ABHD4, PSMB8, MAST2, SGCB, SLC75A1, ZBTB35, NFIL3, SIAH2,
TRH, TFF3, CNPY3, CDK19, GNA15, E2F2, METRN, PAF1, IZUMO4

Decreased expression (33):
CDKN1B, DNAJA3, UGDH, ABL1, SCAND1, PCNA, CAB39, DHRS7, FIS1, RFC2, GNAS, CCNB1, CLIC4, OXA1L, NLRP4, PPP2R5A, HSPA8, SMC3, CDC25B, CCP110, LSM6, NVL, FBXL12, ISCU, FBLN2,
NOL4, RBM6, PAM16, DNAJC5, BRD3, ADAMTS5, KIF16B, BCKDHA
